# CPC005 MCF7 6H-bvt 948-10.0

Organism: Homo sapiens
Source: Enrichr library LINCS L1000 Chem Pert
Set type: genes differentially expressed after treatment with a drug or compound
Resource: https://clue.io/

Up-regulated or higher (24):
BAG4, KRT5, AP3S2, CRBN, HLA-DOA, PTK2B, HOMER2, EDA, AMDHD2, AAGAB, LOXL1, NR3C1, HEMK1, ECD, UBQLN2, FGA, SH3BP5, CALM1, JPT2, DCAF11, USP14, DR1, POLD4, APOA1

Down-regulated or lower (10):
- CCND3 (cyclin D3)
- LHFPL6 (LHFPL tetraspan subfamily member 6)
- PDE4DIP (phosphodiesterase 4D interacting protein)
- PLXNB1 (plexin B1)
- POP5 (POP5 ribonuclease P/MRP subunit)
- RNASEH2A (ribonuclease H2 subunit A)
- SLC29A1 (solute carrier family 29 member 1 (Augustine blood group))
- SLC30A10 (solute carrier family 30 member 10)
- SLC38A6 (solute carrier family 38 member 6)
- SNAPC3 (small nuclear RNA activating complex polypeptide 3)
